Organism: Mus musculus
Source: Enrichr library RNAseq Automatic GEO Signatures Mouse
Set type: genes differentially expressed between conditions of a GEO RNA-seq study

Up-regulated or higher (250):
Clec9a Ccr2 Relt Cx3cr1 Il10ra Apol7c Igf2 Vav1 Kctd12 Syk Rasa3 Pik3r5 Itgb2 Fgr Igkv4-68 Csf2rb2 Plp1 Rgs1 Lat2 Irf4 Retnla H2-DMb1 Apobr Ryr1 Batf3
Dna2 Wipf1 Pik3r3 Gimap8 Ighv2-9 Itgam Tyrobp Ifitm6 Kcna1 Rac2 Stom Slco2b1 Bmx Asap1 Lsp1 Ighv14-2 Ighv1-62-2 Cyria F13a1 Grk3 Prnp C1qb Coro1a Csf2rb Inf2
Ltb4r1 Gvin1 Bcl2a1b Ctss Btk Tmem47 Ptafr Pirb Xcr1 Cd52 Eogt Akt3 Ccdc88b Rassf4 Scn7a Il1b Rab7b Emp3 Nlrp1c-ps Skap2 Kctd12b Spi1 Ccr5 Tgfbi Gcnt2
Vsir Gvin3 Evi2b Mgl2 Ebf1 Adam8 Bcl2a1a Ccl6 Fermt3 Lcp2 Rasgrp4 St8sia6 Ighv5-16 Dock10 Pld4 Icosl Plcb2 Cyp27a1 Iglv3 Dok2 Tnfrsf1b Clec12a Iglc3 Myo5a Nrros
B2m Sash3 Ccl22 Gda Iglv2 Mmp25 Ighv10-1 Myo1f Myo1g Bin2 Plbd1 Itgax Mcemp1 9930111J21Rik2 Stk10 Jchain Slc11a1 Gpr35 Napsa Lgi4 Tifab Ets1 Fcrl2 Plekho2 Cd33
Csf3r Arhgap45 Lhfpl2 Cd209a Trim30a Tlr13 Mcub Rasal3 Ms4a6c Alox5ap Myo9a Nckap1l Irf8 Ssh2 H2-DMa Igkv5-39 Map4k1 Lyl1 Adgre1 Cd53 Mpeg1 Fcgr2b Plxnc1 Dock2 H2-Ab1
Abca8a Tnfsf10 Iglv1 Plac8 Igkv8-16 Cd84 Fcer1g Iglc2 Gvin4 Arhgdib Spn Sulf1 Apbb1ip Ifi209 Igkv6-23 Fmnl1 Ighv14-3 Rel Abca9 Itgal Sp110 Atp1a3 Lcp1 Adam23 Ccr7
Pstpip1 Ptprc Ptpro Cd74 Irf5 Ccl9 Laptm5 Sox10 Septin11 Otulinl Stc1 Ciita Dock8 Igha Lilrb4a Pmaip1 Podxl Lgals3 Camk1d Cd200 Igkv1-135 Clec7a Gpr132 Arhgef6 Ap1s2
Adcy7 Arhgap30 Rassf2 Themis2 H2-Eb1 Ifi211 Itga4 Ncf1 Ifi203 Lyz1 Wdfy4 Cfp Arl15 Slamf7 Pip4k2a Mrc1 Fnbp1 Samhd1 Traf1 Rab8b Unc93b1 Ighv4-1 Tcf4 Adam11 Naaa
Hck Igkc H2-Aa C4b Plek Cotl1 Arhgap22 Ncf2 Atp8b4 Itgb7 Prex1 Il6ra Igkv5-48 Cybb Kcnab2 C1qa Ighm Lipa Ikzf1 Sla Pik3cd Lyz2 Arhgap9 Fam111a Selplg

Down-regulated or lower (250):
Pla2g5 Atp10a Arhgap44 Nfix Ptgfr Sod3 Cyp2d22 Timp2 Col4a5 Habp2 Cp Ppp1r1b Hnf1b Anxa4 Grb7 Lrrc8e Elovl6 Ajuba Ano1 Anxa13 Proser2 Gprc5c Cenpf St14 Evc
Tstd1 Ninl Zc3h7b Pkhd1 Ppp2r2b Cyp4f14 Tmprss6 Aldh1a1 Fam234b Gprc5b Trabd2b Itga9 Slc5a1 Acss2 Tnfrsf19 Myo5b Hhex Arhgef17 Rtn4rl1 Csrp2 Fmn1 Ezr Abcc3 Krt18 Fcgbp
Krt8 Glis2 Farp1 Snx24 Src Setbp1 Gm28635 Anxa5 Ptgr1 Selenbp2 Ppl Thsd4 Trp53bp2 Neo1 Tmprss2 Anxa9 Glis3 AI661453 Sh2d4a Scara3 Slc22a4 Fxyd3 Fgfr2 Gstt1 Cisd1
Lamc3 Tns1 Slc27a1 Ptpn13 Smad3 Efemp1 Bicc1 Ngef Tgfa Slc35f2 Agpat2 Chdh Klhdc7a Wnt4 Fgfr4 Atp7b Gsta3 Nectin4 Rab17 Gss Stbd1 Cluh Pard3 Dtx4 Krt7
Scnn1a Shank2 Pah Vnn1 Ptprf Mboat1 Ptprk Tsc22d3 Mki67 Krt23 Tmem231 Lamc2 Pgcka1 Gm7694 Kcnk5 Rtl6 Dsp Sdc4 Slc16a12 Ces1d Ppp1r26 Flrt2 F3 Cgnl1 Slc22a23
Cttnbp2 Evpl Slc44a4 Dhrs3 Tuft1 Fads3 Lama4 Dclk1 Myrf Zfp385b Fermt1 Ikzf4 Tenm4 Epb41l1 Fmo2 Fgfr3 Pik3ap1 Anln Pdpn Ror1 St3gal4 Myh10 Lrrc75b Ston2 Ift122
Mmp14 Krt19 Cdcp1 Ildr1 Ripk4 Magi1 Prr15l Prob1 Cdh1 Tm4sf4 Patj Epcam Grhl2 Nfe2l3 Ptk7 Cdh6 Pdzk1ip1 Atp9a Map3k13 BC021891 Hebp2 Fam20c Cd14 Il17re Plekha6
Misp Tmem98 Dop1b Fzd5 Ces2g Mthfd1 Lbp Ttll10 Myof Wwc1 Rasl11a Wfdc2 Ambp Dapk1 Chrnb1 Pafah2 Tmc4 Cbx6 Sorl1 Kank1 Tjp2 Sema3c Cgn Tgfb3 Adgrg6
Pamr1 AA986860 Pard6b Plxnb2 Pawr Npas2 Dync2li1 Igsf3 Fgd3 Lurap1l Nedd4l Arhgef19 Tgm2 Jpt2 Pygb Slc35f5 Smo Dzip1l Golm1 Sptbn2 Gask1a Adamts15 Erbb3 Slc2a2 Osgin1
Nphp1 H6pd Pdgfc St3gal5 Tacc2 Wdr73 Slc45a3 D630003M21Rik Selenbp1 Fndc4 Slc20a2 Adgra3 Sox4 Dsg2 Phyhd1 Arhgap24 Oplah Zfp750 Prc1 Fras1 Dclk3 Tfcp2l1 Tns3 Masp1 Mlph

Gene list: Surface Cd133Highcd71Low Enriched Colony-Forming GSE72990 1
Study: GSE72990
